Gene set: Gemcitabine_NCI-H23
Species: Homo sapiens
Database: Harmonizome dataset Tahoe Therapeutics Tahoe 100M Perturbation Atlas
Description: Gemcitabine perturbation in NCI-H23 cell line (Tahoe Therapeutics)
Set type: drug perturbation
Association: gene-drug perturbation associations by differential expression of gene following drug perturbation
Measurement: gene expression by RNA-seq

Increased expression (100):
- HSP90AB1 (heat shock protein 90 alpha family class B member 1)
- HNRNPA2B1 (heterogeneous nuclear ribonucleoprotein A2/B1)
- TXNRD1 (thioredoxin reductase 1)
- MCL1 (MCL1 apoptosis regulator, BCL2 family member)
- EEF1A1 (eukaryotic translation elongation factor 1 alpha 1)
- ZCCHC7 (zinc finger CCHC-type containing 7)
- RAB7A (RAB7A, member RAS oncogene family)
- ENO1 (enolase 1)
- NFAT5 (nuclear factor of activated T cells 5)
- ZFAND3 (zinc finger AN1-type containing 3)
- HIVEP2 (HIVEP zinc finger 2)
- ERRFI1 (ERBB receptor feedback inhibitor 1)
- COPA (coat protein complex I subunit alpha)
- KPNA4 (karyopherin subunit alpha 4)
- EIF4G3 (eukaryotic translation initiation factor 4 gamma 3)
- CLTC (clathrin heavy chain)
- INTS6 (integrator complex subunit 6)
- ANO6 (anoctamin 6)
- GFPT1 (glutamine--fructose-6-phosphate transaminase 1)
- WNK1 (WNK lysine deficient protein kinase 1)
- HERC4 (HECT and RLD domain containing E3 ubiquitin protein ligase 4)
- YWHAZ (tyrosine 3-monooxygenase/tryptophan 5-monooxygenase activation protein zeta)
- TPM3 (tropomyosin 3)
- GOLGB1 (golgin B1)
- PPP6R3 (protein phosphatase 6 regulatory subunit 3)
- NPM1 (nucleophosmin 1)
- CANX (calnexin)
- SPAG9 (sperm associated antigen 9)
- HOMER1 (homer scaffold protein 1)
- ASH1L (ASH1 like histone lysine methyltransferase)
- HSPA8 (heat shock protein family A (Hsp70) member 8)
- CRY1 (cryptochrome circadian regulator 1)
- JMJD1C (jumonji domain containing 1C)
- ADAR (adenosine deaminase RNA specific)
- ITGB1 (integrin subunit beta 1)
- TPT1 (tumor protein, translationally-controlled 1)
- CTNNA1 (catenin alpha 1)
- MDGA2 (MAM domain containing glycosylphosphatidylinositol anchor 2)
- UBR4 (ubiquitin protein ligase E3 component n-recognin 4)
- GNAI3 (G protein subunit alpha i3)
- EEF2 (eukaryotic translation elongation factor 2)
- TIPARP (TCDD inducible poly(ADP-ribose) polymerase)
- CAMTA1 (calmodulin binding transcription activator 1)
- RPS12 (ribosomal protein S12)
- IPO7 (importin 7)
- CSNK1A1 (casein kinase 1 alpha 1)
- MACF1 (microtubule actin crosslinking factor 1)
- VMP1 (vacuole membrane protein 1)
- TRIO (trio Rho guanine nucleotide exchange factor)
- ATF6 (activating transcription factor 6)
- NIPBL (NIPBL cohesin loading factor)
- SEC31A (SEC31 homolog A, COPII component)
- APLP2 (amyloid beta precursor like protein 2)
- USP34 (ubiquitin specific peptidase 34)
- ACTR2 (actin related protein 2)
- AFF4 (ALF transcription elongation factor 4)
- PRKDC (protein kinase, DNA-activated, catalytic subunit)
- CAMKMT (calmodulin-lysine N-methyltransferase)
- RPL37 (ribosomal protein L37)
- DNAJA1 (DnaJ heat shock protein family (Hsp40) member A1)
- HUWE1 (HECT, UBA and WWE domain containing E3 ubiquitin protein ligase 1)
- ARIH1 (ariadne RBR E3 ubiquitin protein ligase 1)
- HSPA9 (heat shock protein family A (Hsp70) member 9)
- USP9X (ubiquitin specific peptidase 9 X-linked)
- SMURF2 (SMAD specific E3 ubiquitin protein ligase 2)
- YWHAE (tyrosine 3-monooxygenase/tryptophan 5-monooxygenase activation protein epsilon)
- LRPPRC (leucine rich pentatricopeptide repeat containing)
- USP15 (ubiquitin specific peptidase 15)
- CPNE1 (copine 1)
- PTPN11 (protein tyrosine phosphatase non-receptor type 11)
- ZSWIM6 (zinc finger SWIM-type containing 6)
- MYH9 (myosin heavy chain 9)
- MORF4L2 (mortality factor 4 like 2)
- BNIP3L (BCL2 interacting protein 3 like)
- PREPL (prolyl endopeptidase like)
- SPTAN1 (spectrin alpha, non-erythrocytic 1)
- SFPQ (splicing factor proline and glutamine rich)
- TRIP12 (thyroid hormone receptor interactor 12)
- SND1 (staphylococcal nuclease and tudor domain containing 1)
- RPS3 (ribosomal protein S3)
- UBC (ubiquitin C)
- XPOT (exportin for tRNA)
- BZW1 (basic leucine zipper and W2 domains 1)
- AP2B1 (adaptor related protein complex 2 subunit beta 1)
- WNT2B (Wnt family member 2B)
- DYNC1H1 (dynein cytoplasmic 1 heavy chain 1)
- RAB10 (RAB10, member RAS oncogene family)
- PMM2 (phosphomannomutase 2)
- EXOC6B (exocyst complex component 6B)
- RPL4 (ribosomal protein L4)
- ACAP2 (ArfGAP with coiled-coil, ankyrin repeat and PH domains 2)
- NQO1 (NAD(P)H quinone dehydrogenase 1)
- SCFD1 (sec1 family domain containing 1)
- CSDE1 (cold shock domain containing E1)
- GSK3B (glycogen synthase kinase 3 beta)
- EIF2AK2 (eukaryotic translation initiation factor 2 alpha kinase 2)
- TLN1 (talin 1)
- KMT2C (lysine methyltransferase 2C)
- ZFC3H1 (zinc finger C3H1-type containing)
- ETS1 (ETS proto-oncogene 1, transcription factor)

Decreased expression (100):
- TMSB10 (thymosin beta 10)
- YBX3 (Y-box binding protein 3)
- PTMA (prothymosin alpha)
- ITPR2 (inositol 1,4,5-trisphosphate receptor type 2)
- TFPI2 (tissue factor pathway inhibitor 2)
- EGR1 (early growth response 1)
- PFN1 (profilin 1)
- SLC2A3 (solute carrier family 2 member 3)
- RAD51B (RAD51 paralog B)
- HSP90AA1 (heat shock protein 90 alpha family class A member 1)
- TANC2 (tetratricopeptide repeat, ankyrin repeat and coiled-coil containing 2)
- GRAMD1B (GRAM domain containing 1B)
- PDE4D (phosphodiesterase 4D)
- NHS (NHS actin remodeling regulator)
- PDE10A (phosphodiesterase 10A)
- MT2A (metallothionein 2A)
- EIF5B (eukaryotic translation initiation factor 5B)
- HMGA2 (high mobility group AT-hook 2)
- RPLP1 (ribosomal protein lateral stalk subunit P1)
- TOP2A (DNA topoisomerase II alpha)
- ATP1B3 (ATPase Na+/K+ transporting subunit beta 3)
- IGF2 (insulin like growth factor 2)
- SMC4 (structural maintenance of chromosomes 4)
- SMIM44 (small integral membrane protein 44)
- RPL38 (ribosomal protein L38)
- BASP1 (brain abundant membrane attached signal protein 1)
- CBX3 (chromobox 3)
- CAVIN1 (caveolae associated protein 1)
- PNISR (PNN interacting serine and arginine rich protein)
- SRSF11 (serine and arginine rich splicing factor 11)
- GAPDH (glyceraldehyde-3-phosphate dehydrogenase)
- RYR3 (ryanodine receptor 3)
- LUC7L3 (LUC7 like 3 pre-mRNA splicing factor)
- CENPF (centromere protein F)
- LDHB (lactate dehydrogenase B)
- SHANK2 (SH3 and multiple ankyrin repeat domains 2)
- PITPNC1 (phosphatidylinositol transfer protein cytoplasmic 1)
- RPL34 (ribosomal protein L34)
- HELZ2 (helicase with zinc finger 2)
- IMMP2L (inner mitochondrial membrane peptidase subunit 2)
- HMGA1 (high mobility group AT-hook 1)
- NCOA7 (nuclear receptor coactivator 7)
- MTHFD1L (methylenetetrahydrofolate dehydrogenase (NADP+ dependent) 1 like)
- BSG (basigin (Ok blood group))
- NCAPD2 (non-SMC condensin I complex subunit D2)
- RPS15 (ribosomal protein S15)
- RPL35A (ribosomal protein L35a)
- DEK (DEK proto-oncogene)
- PTPN12 (protein tyrosine phosphatase non-receptor type 12)
- RASSF8 (Ras association domain family member 8)
- NACA (nascent polypeptide associated complex subunit alpha)
- TFPI (tissue factor pathway inhibitor)
- MARCKS (myristoylated alanine rich protein kinase C substrate)
- PABPN1 (poly(A) binding protein nuclear 1)
- PHF14 (PHD finger protein 14)
- S100A11 (S100 calcium binding protein A11)
- SEMA3C (semaphorin 3C)
- SEPTIN7 (septin 7)
- CHD4 (chromodomain helicase DNA binding protein 4)
- LATS2 (large tumor suppressor kinase 2)
- MYL12A (myosin light chain 12A)
- NTSR1 (neurotensin receptor 1)
- KPNB1 (karyopherin subunit beta 1)
- RPL19 (ribosomal protein L19)
- ZMYND8 (zinc finger MYND-type containing 8)
- MT1X (metallothionein 1X)
- MAP3K2 (mitogen-activated protein kinase kinase kinase 2)
- ANKRD28 (ankyrin repeat domain 28)
- RBPJ (recombination signal binding protein for immunoglobulin kappa J region)
- RBM25 (RNA binding motif protein 25)
- ZBTB7A (zinc finger and BTB domain containing 7A)
- ICAM1 (intercellular adhesion molecule 1)
- ODF2L (outer dense fiber of sperm tails 2 like)
- ZBTB20 (zinc finger and BTB domain containing 20)
- RPS19 (ribosomal protein S19)
- ETV6 (ETS variant transcription factor 6)
- SGO2 (shugoshin 2)
- MIDN (midnolin)
- RSF1 (remodeling and spacing factor 1)
- CAPZA1 (capping actin protein of muscle Z-line subunit alpha 1)
- LAMTOR5 (late endosomal/lysosomal adaptor, MAPK and MTOR activator 5)
- RPS21 (ribosomal protein S21)
- PHF20 (PHD finger protein 20)
- SLC25A36 (solute carrier family 25 member 36)
- WDPCP (WD repeat containing planar cell polarity effector)
- TM4SF1 (transmembrane 4 L six family member 1)
- GPSM2 (G protein signaling modulator 2)
- GSTP1 (glutathione S-transferase pi 1)
- DDX46 (DEAD-box helicase 46)
- RPL18 (ribosomal protein L18)
- THOC2 (THO complex subunit 2)
- NLGN1 (neuroligin 1)
- HSP90B1 (heat shock protein 90 beta family member 1)
- IGF1R (insulin like growth factor 1 receptor)
- LOXL2 (lysyl oxidase like 2)
- CDK17 (cyclin dependent kinase 17)
- LRRFIP1 (LRR binding FLII interacting protein 1)
- FMN1 (formin 1)
- RPL36 (ribosomal protein L36)
- SEC61G (SEC61 translocon subunit gamma)
